Organism: Homo sapiens
Source: Enrichr library LINCS L1000 CRISPR KO Consensus Sigs
Set type: genes differentially expressed after knockdown, knockout, mutation or overexpression of the named gene
Resource: https://maayanlab.cloud/sigcom-lincs/#/Download

Up-regulated or higher (249):
ABCG2, ABHD5, ACKR3, ACTC1, ACTG2, ADAM28, ADAMDEC1, ADAMTS1, ADIRF, ADM, AGTR1, ALDH1A1, AMACR, AMD1, ANO10, AOC1, APLP2, APOLD1, AQP1, ARF6, ATP1A2, ATP2C2, ATP8B1, BAALC, BCL11A,
BMP2, BMP6, CA12, CA2, CA4, CACNA1A, CARMIL1, CASP2, CBX7, CCNB1, CD40, CDHR1, CEACAM5, CEACAM6, CENPX, CFD, CHEK2, CHI3L1, CLCA1, CLCA4, CLCN3, CLDN10, CLU, COQ8A, COXFA4L2,
CPA3, CRIM1, CRYAB, CRYM, CSTA, CTSW, CXCL6, CYB5A, CYBA, CYP2J2, DAB2, DCK, DES, DGKZ, DHDDS, DIXDC1, DMD, DNAJA3, DST, DUSP5, EEF1A2, ELANE, EMX2, ENPP2, ENPP4,
EPHB6, EPN2, FAM107A, FAR2, FCGBP, FERMT1, FGFR3, FHL1, FLNC, FOXC1, FOXF1, FXYD3, GALNT12, GALNT7, GATM, GBA3, GFAP, GJA1, GK, GLUL, GMDS, GPM6A, GPR37, GPSM2, GPX2,
GRB7, GRIA2, HBB, HELLS, HEPH, HILPDA, HMGB3, HMGCS2, HOMER3, HOPX, HSPB8, HTATIP2, ID4, IDE, IDH2, IDO1, IMPA2, KCND3, KDM5D, KLF5, KRT20, KRT23, LEPR, LMO3, LPAR1,
LPCAT1, LTBP1, LY75, MANSC1, MAOA, MAP3K5, MAP7, MCM5, MFHAS1, MID1, MMP12, MSH2, MSRB1, MT1E, MT1M, MT1X, MTCL1, MUC2, MUC5B, NDNF, NDRG1, NDRG2, NEBL, NFASC, NNMT,
NPAS2, NRCAM, NSF, NTRK2, NTS, OIP5, OLFM1, OPHN1, P2RY14, P4HB, PAQR6, PAX6, PBX1, PERP, PIR, PLA2G2A, PLEK, PLN, PLPP2, PLPP3, PLTP, PMP22, POF1B, POLE2, PPP1R3C,
PRKACB, PRODH, PROM1, PRRG1, PRTN3, PRUNE2, PSIP1, PTPRD, PTPRN2, PTPRZ1, PUDP, PYROXD1, RAPGEFL1, RARRES1, RCAN1, RCAN2, REG3A, RHOB, RNASE2, RND3, RPS4Y1, S100P, SATB2, SCARA3, SCRG1,
SEL1L3, SELENOW, SEMA6A, SGK1, SLC1A1, SLC1A3, SLC22A4, SLC22A5, SLC26A2, SLC26A3, SLC38A1, SLC3A1, SLC4A4, SLC6A8, SLN, SNX11, SORBS1, SORBS2, SOSTDC1, SOX9, SPINK2, SPINK5, SPRY2, SRGN, STOM,
SUB1, SUV39H1, SYNC, TARP, TCEAL1, TCIM, TCN1, TFF3, TFPI, TMEM47, TOR3A, TP63, TPD52L1, TPM2, TRAF5, TSPAN12, TSPAN5, TSPO, WEE1, WFDC1, WNT5A, ZBTB20, ZBTB38, ZNF652

Down-regulated or lower (244):
SFRP4, CCL20, IQGAP2, LRRC15, ALDH1A3, PEG10, JAK1, PIK3CD, GPX7, ELOVL5, MX1, AMIGO2, TAX1BP3, RIPOR2, GAPDH, CFI, GADD45A, MYH10, TREM1, MAGEA3, GNG5, CHD3, INPPL1, ABHD4, GAB2,
HACD1, RBP1, ANO1, HOXD3, PLAAT4, SMCO4, CSAD, A2M, RGS4, SSR4, CXCL10, DNMT3A, SQLE, CX3CR1, GREB1, COL10A1, PTGIS, PDGFC, CTNND1, IFI44, TMEM135, OSBPL9, GLI3, COL16A1, TGFB1I1,
SIRT3, COL5A2, SERPINH1, TPP1, HOMER2, ERGIC2, S100A10, AEBP1, COL15A1, HERC6, NELFCD, POU2AF1, WDR26, LYPD1, BST2, GNAS, GPR65, RPS26, REXO2, DNAJC12, BCHE, VTCN1, DEGS1, EMP1, PNMA8A,
SLPI, ESD, PEG3, APOH, TNFSF4, BRD8, CD55, ATP5F1E, LRRFIP1, TNFRSF10B, PCOLCE, MXRA5, G0S2, CLEC11A, MAGEA12, CHST15, GAS2, AKR1C2, NID2, SPARC, NELL2, COMP, RPS27L, MAGEA10, MCOLN3,
SEC61B, AHCY, CFB, NINJ1, IL27RA, IL1B, VPREB1, GCH1, GNMT, SERPINA5, AKR1D1, ACSL3, PMEL, TGFBI, ABAT, OAS3, ADGRG2, ALB, WT1, ADGRF5, HPSE, C5AR1, STAP1, CCNG1, PNMA2,
LGSN, NSG1, LAMC2, RNF144A, PTGER3, CNIH4, PLSCR3, LIMS1, PIGP, DSP, CLEC2D, ACTA2, LAPTM4B, POSTN, CCN2, EGFL6, UBE2E3, XAF1, CLEC2B, CD99, MX2, COL6A3, IFIT1, SCUBE2, SP100,
TIMP1, IFITM2, BACH2, ASPN, SMAD7, FAP, TRIB2, CAPZB, HLA-B, GALNT2, OAS2, IGLL1, IGFBP1, COCH, ANXA3, COL5A1, ARMCX2, SC5D, QPRT, FGG, MMP11, CRABP2, IFI44L, SULT1A1, GIMAP6,
HSPH1, SMARCA1, PRKCA, PLXNB2, MAFB, MXRA7, POLG2, CASP10, ICOS, IFITM3, COL11A1, CYP4B1, CTSK, POLR2L, RGS16, PRAME, TMEM255A, HSPA1A, LAMB1, PLS3, COL6A1, SERPINF1, TM4SF1, F5, IKZF1,
TMEM131L, TCL1A, IRF7, ARHGDIB, IL1RN, HLA-DQA1, MARCKSL1, LPAR6, MAGEA6, LAMP5, SCG5, INHBA, REEP5, ARAP1, KCNN2, IFI27, ARG2, CRISPLD2, KRT18, PMEPA1, PLAAT3, THBS2, ISG15, LGALS3BP, BGN,
NVL, BEX4, DNAJA1, TNS3, CD93, SELL, TNFSF10, LEF1, PNN, HSPA6, TSPYL4, YME1L1, INHBB, ARF3, IFITM1, MIA, NPIPA1, OAS1, MAP4K4

Gene list: TPSAB1
